CRCGN011_HEPG2_24H:A23
Homo sapiens, Harmonizome dataset Carcinogenome Chemical Perturbation Carcinogenicity Signatures

phthalic anhydride 2.49 um perturbation at 24 h in HEPG2 (Carcinogenome)

Set type: small molecule perturbation
Association: gene-small molecule perturbation associations by differential expression of gene following small molecule perturbation
Measurement: gene expression by L1000 assay

Increased expression (69):
STIMATE, CYCS, CARMIL1, HERC6, PPARG, MNAT1, CCNA1, EPHB2, NUDT9, HEBP1, PLSCR1, AMDHD2, CCL2, IFIT1, NSDHL, SSBP2, DYNLT3, SPRED2, CEBPZ, GPER1, CISD1, JADE2, TBXA2R, MT1E, RSAD2,
COL11A1, VRK1, MAGEA6, ANKRD46, RUNDC3B, ADAT1, MRAS, MT1H, MATN4, ISG15, SPTAN1, WASF3, EBF2, CCDC92, MT1F, CASP10, VDAC2, MPC1, GGH, MUC4, GNA15, FASTKD5, DIPK1A, USP18, IKBKE,
EIF2AK2, BIRC2, NUP85, FBXO17, CTXND1, CHEK2, B4GALNT1, CDK5R2, PTCD1, LCN2, MMP10, DDX60, GNG3, IFI44L, HTN3, IFNB1, SULT4A1, DHDDS, MX1

Decreased expression (37):
TLCD3A, ZNF586, KDM3A, HACD3, ITGAE, IARS2, C2CD5, MAPK13, PCNA, PKIG, HEATR1, TWF2, WASHC4, FGFR4, ATP6V1D, AZGP1, NVL, NRIP1, DEGS1, APPL2, DNAJC15, ZNF134, ZNF26, RNF167, ZNF544,
PSMB10, PLS3, ZNF274, SLC7A5, UBE2M, ZNF587B, PCK2, GTF3C1, ZNF227, SPINT2, ZNF665, TAF1A
